Gene set: NVP-BHG712_SHP-77
Species: Homo sapiens
Database: Harmonizome dataset Tahoe Therapeutics Tahoe 100M Perturbation Atlas
Description: NVP-BHG712 perturbation in SHP-77 cell line (Tahoe Therapeutics)
Set type: drug perturbation
Association: gene-drug perturbation associations by differential expression of gene following drug perturbation
Measurement: gene expression by RNA-seq

Increased expression (100):
- PDE10A (phosphodiesterase 10A)
- VGF (VGF nerve growth factor inducible)
- SNAP25 (synaptosome associated protein 25)
- SMOC1 (SPARC related modular calcium binding 1)
- MCL1 (MCL1 apoptosis regulator, BCL2 family member)
- MYH9 (myosin heavy chain 9)
- NR3C1 (nuclear receptor subfamily 3 group C member 1)
- CPE (carboxypeptidase E)
- INHBA (inhibin subunit beta A)
- LOC112694756 (uncharaterized LOC112694756)
- HUWE1 (HECT, UBA and WWE domain containing E3 ubiquitin protein ligase 1)
- FNDC3A (fibronectin type III domain containing 3A)
- MPRIP (myosin phosphatase Rho interacting protein)
- CENPF (centromere protein F)
- EEF2 (eukaryotic translation elongation factor 2)
- FAT1 (FAT atypical cadherin 1)
- ARHGAP26 (Rho GTPase activating protein 26)
- TENT5A (terminal nucleotidyltransferase 5A)
- AP1S3 (adaptor related protein complex 1 subunit sigma 3)
- SIK2 (salt inducible kinase 2)
- UBE2QL1 (ubiquitin conjugating enzyme E2 QL1)
- TOP1 (DNA topoisomerase I)
- EGR1 (early growth response 1)
- HIVEP2 (HIVEP zinc finger 2)
- RPL3 (ribosomal protein L3)
- PCSK1 (proprotein convertase subtilisin/kexin type 1)
- PITPNM2 (phosphatidylinositol transfer protein membrane associated 2)
- TPM4 (tropomyosin 4)
- NUMA1 (nuclear mitotic apparatus protein 1)
- TRAPPC9 (trafficking protein particle complex subunit 9)
- PCCA (propionyl-CoA carboxylase subunit alpha)
- ANKH (ANKH inorganic pyrophosphate transport regulator)
- CAMTA1 (calmodulin binding transcription activator 1)
- MATR3 (matrin 3)
- GRAMD4 (GRAM domain containing 4)
- CHST11 (carbohydrate sulfotransferase 11)
- DACH1 (dachshund family transcription factor 1)
- AHR (aryl hydrocarbon receptor)
- TNFRSF21 (TNF receptor superfamily member 21)
- SURF4 (surfeit 4)
- POTEF (POTE ankyrin domain family member F)
- DGKD (diacylglycerol kinase delta)
- IRS2 (insulin receptor substrate 2)
- TPM3 (tropomyosin 3)
- PRKDC (protein kinase, DNA-activated, catalytic subunit)
- PABPC1 (poly(A) binding protein cytoplasmic 1)
- MSN (moesin)
- STK24 (serine/threonine kinase 24)
- VAV2 (vav guanine nucleotide exchange factor 2)
- PRRC2A (proline rich coiled-coil 2A)
- RBFOX2 (RNA binding fox-1 homolog 2)
- MEF2D (myocyte enhancer factor 2D)
- TXNRD1 (thioredoxin reductase 1)
- PALLD (palladin, cytoskeletal associated protein)
- DUSP4 (dual specificity phosphatase 4)
- PHLDA1 (pleckstrin homology like domain family A member 1)
- NR4A3 (nuclear receptor subfamily 4 group A member 3)
- HMGB3 (high mobility group box 3)
- SLC7A5 (solute carrier family 7 member 5)
- CMSS1 (cms1 ribosomal small subunit homolog)
- HSPA8 (heat shock protein family A (Hsp70) member 8)
- TNRC18 (trinucleotide repeat containing 18)
- TSR1 (TSR1 ribosome maturation factor)
- CCT2 (chaperonin containing TCP1 subunit 2)
- TMEM255B (transmembrane protein 255B)
- LPP (LIM domain containing preferred translocation partner in lipoma)
- CHST8 (carbohydrate sulfotransferase 8)
- APLP2 (amyloid beta precursor like protein 2)
- AGO2 (argonaute RISC catalytic component 2)
- BCLAF1 (BCL2 associated transcription factor 1)
- HNRNPA1 (heterogeneous nuclear ribonucleoprotein A1)
- SLC7A2 (solute carrier family 7 member 2)
- SGMS2 (sphingomyelin synthase 2)
- CDH12 (cadherin 12)
- IGF1R (insulin like growth factor 1 receptor)
- ZNF146 (zinc finger protein 146)
- TIPARP (TCDD inducible poly(ADP-ribose) polymerase)
- TUBB (tubulin beta class I)
- GPRIN3 (GPRIN family member 3)
- AGAP1 (ArfGAP with GTPase domain, ankyrin repeat and PH domain 1)
- SYT13 (synaptotagmin 13)
- SFMBT2 (Scm like with four mbt domains 2)
- PDLIM5 (PDZ and LIM domain 5)
- ASAP1 (ArfGAP with SH3 domain, ankyrin repeat and PH domain 1)
- PRKAR1A (protein kinase cAMP-dependent type I regulatory subunit alpha)
- GRK5 (G protein-coupled receptor kinase 5)
- CEMIP (cell migration inducing hyaluronidase 1)
- PPP2R1B (protein phosphatase 2 scaffold subunit Abeta)
- EGFR (epidermal growth factor receptor)
- FAM120A (family with sequence similarity 120 member A)
- FBXO41 (F-box protein 41)
- CAPRIN1 (cell cycle associated protein 1)
- SMAD4 (SMAD family member 4)
- AOPEP (aminopeptidase O (putative))
- OSBPL8 (oxysterol binding protein like 8)
- BRD4 (bromodomain containing 4)
- THSD7A (thrombospondin type 1 domain containing 7A)
- TBL1XR1 (TBL1X/Y related 1)
- RUNX1T1 (RUNX1 partner transcriptional co-repressor 1)
- CDK5RAP2 (CDK5 regulatory subunit associated protein 2)

Decreased expression (100):
NRG1, IGFBP5, NALF1, HSP90B1, ESRRG, GPC6, TENM1, RIMS2, KCNB2, HSPA5, RORA, SNTG1, ACTG1, PTMA, TSHZ2, SCG2, NKAIN2, HSP90AA1, NDRG1, GPC5, CACNA1A, WSB1, NCKAP5, KCND2, CANX,
IGFBP2, NELL1, ZBTB20, ADARB2, PGK1, KCNJ6, ENO1, SMYD3, GBE1, LSAMP, PLOD2, TMSB4X, PEG10, ROBO1, DTNA, CNTNAP2, EGLN3, NLGN1, KCNMB3, SSR2, MCTP1, MYT1L, AGBL4, CACNA2D1, PTCHD4,
TRA2A, ZMYM2, RAD51B, SYT1, PARP14, ZSWIM5, TANC2, TTC3, GRB10, MT2A, SEZ6L2, H1-0, LRFN2, STC1, TAX1BP1, DDX18, GPATCH8, BDP1, SGIP1, NAV1, PCDH9, S100A9, ZBTB7C, GOLGB1, EXOC4,
ZNF804A, FTL, SCD, SRP72, JAM3, NIPBL, PDIA3, ANKRD12, AUTS2, BCL2, SQSTM1, RAB7A, KTN1, ADGRL2, YWHAE, CADM1, FBXO34, KMT2A, ESF1, DNAJC3, ZFAND3, BPTF, EYA2, STXBP5, MTDH
